Organism: Homo sapiens
Source: Harmonizome dataset LINCS L1000 CMAP CRISPR Knockout Consensus Signatures
Set type: gene perturbation
Association: gene-gene associations by differential expression of gene A following perturbation of gene B
Measurement: gene expression by L1000 assay

Increased expression (248):
LYZ GOLGA8A SFRP1 OLFM4 LSM5 IKBKE MGP ID1 CTSB PCP4 ALOX5 IGFBP5 PCDH9 MAFB PAN2 TMT1A CSGALNACT1 PRKCA NNMT ATP6V0E2 PKIA CST3 TECR SLC37A4 ZNF185
ABHD2 CXCL9 ACSL1 GABRE PGD F13A1 NUSAP1 SERPINA1 FSTL1 HMGB1 MAOA SLC25A37 TBL1X PDE4D RHOBTB3 FHL1 TRIM29 MAGEA3 HGSNAT TNC KCNJ16 CEP55 SPARC CCNB1 RPS4Y1
EFEMP2 CHD7 MAF ANP32E SIDT2 DLGAP5 GOLGA8H AKR1C2 SRGN KIF20A SORD TNFSF13 XPO7 DDHD2 BGN TXNDC9 STEAP3 ABAT CRTC3 CHPT1 TMEM106B ZBTB18 TBC1D4 FGFR3 CENPF
SUCLG2 LEF1 CENPE CDH2 SLC46A3 ERLIN2 DUOX2 GNG11 FANCI KIF11 SCD H2AX LTBP2 CKAP2 CIAPIN1 AGT LMNB2 DDR2 CCNL2 SACS NFIB FBN2 MAGED1 PITX3 TBX3
PCYOX1L DPYD AGL DHFR NELL2 PTPRE RRM1 FABP7 ABCC3 COL6A1 TSPYL5 NTS RASA4 GPX2 SERPINE2 NDRG3 EFHD2 FCER1G TMEM109 ENTPD4 C1QB NIPSNAP2 SOBP GPI DPY19L1
ESYT1 NPY ATP5F1D TNKS2 PLOD2 SERPINB5 TOP2B TMEM243 FKBP10 ADCY1 NAV2 PDE8B NRCAM ADAM9 PLTP LRP8 LOC283683 FLOT2 ID4 PCNT ASPM HAT1 GUSB FARP1 PCCB
IDH2 QPCT VIM APPBP2 CPNE1 GZMK ICMT TNNI2 KCND3 TLE4 PIK3R1 CTSG TENM3 GGT5 PLXNB1 SNTB2 NOVA1 RTN3 XPNPEP1 SMC2 AKR1C1 CYBB SGK1 GGH ZDHHC4
XYLT1 ATP8A1 ECHS1 CYP3A5 SNX7 HMMR CYP4F3 NTRK2 APBA2 POLE2 GALNT11 MFHAS1 PRKAR2B TARDBP CHI3L1 PNISR IRAK1 ZMYM2 NCAM1 TP63 ATP2A2 USP48 MAP3K5 ACO1 EPHX2
PSD3 ADD3 C1R VCAN CCL19 MMP12 CELSR2 SLC6A8 LGR4 KIF18B NUDCD3 PLBD1 DLD HS2ST1 IMPA2 PRDX2 RPA3 PRC1 ANPEP NR2F1 ARL6IP1 HOXA10 KBTBD11 NMB SPRY2
DVL3 SSX2IP HAUS7 MICU2 GLDC VBP1 TCN1 CD38 ACTC1 SLC24A3 SLC35E2B BCAP31 PCLAF HMG20B MBNL1 PAFAH1B1 P3H2 IFRD2 ABCC10 PSMD2 ABLIM3 ELN DHCR7

Decreased expression (250):
ATF3, SCGB2A1, NVL, IFI27, GRB7, SCGB2A2, PPP1R15A, SCGB1D2, HSPA2, RGCC, H1-2, STK10, ADH1B, SLC1A1, TRIB3, ZNF395, IER5, CRABP2, MMP10, IFIT1, EGR1, SERPINA5, GADD45A, PKP2, TUBB2A,
TFAP2C, PMAIP1, ATF4, RAB9A, HSPA6, IL1A, GPC4, MX1, SERPINB2, ISG20, TPM4, DDIT3, CTH, TANK, RNASE1, CLDND1, TMC5, RAI14, FNBP1, PDZD2, F2RL1, GPRC5A, TOX3, IFI44, BTG3,
ZNF165, MLPH, DIPK1A, CYB5A, IVNS1ABP, RHOC, KLK5, LAMP3, PODXL, MECOM, DUSP10, CDKN1A, RRAD, KMO, GATA6, LITAF, PCK1, FOLR1, PRSS8, TMPRSS4, H2BC5, KLF6, EHF, KRT23, BIK,
CST6, EGR2, CLIC5, PAPSS2, ETNK1, CD58, EMX2, ISG15, SCGB1A1, NRBF2, DHRS9, ASS1, MAFF, ORC1, TAGLN2, MUC16, S100A14, IFI44L, ADM, RAB11FIP1, ENPP2, USP18, USP6NL, UBE2L6, HILPDA,
PIP, IFIH1, EPCAM, EREG, JUNB, SLC39A8, SWAP70, SLC34A2, KLF4, PTP4A1, EDN1, GEM, CLDN8, SST, BCAT1, SCNN1A, GOLT1B, CD59, MNAT1, INHBB, BAMBI, SIK1, ATP6V1G1, DRC9, CRIP1,
HSPA4L, DNAJC12, DUSP5, FEZ1, SARS1, CNIH4, SERPINB1, CLEC3B, ANO1, DUSP1, OSER1, IER2, NR4A1, NCF2, CEACAM1, CRELD2, DNAJA1, CAV1, ARNT2, MED6, TLR7, NEDD9, YRDC, SPRY1, CALML5,
PEA15, CYP1A1, AGTR1, CHST15, EXT1, TSC22D1, CLEC2B, IL1B, HSD11B2, CASP7, PNP, SI, THBS1, ATP6V1E1, PIEZO2, RCAN2, ARF4, CEACAM6, CRK, ABCG2, SH2D3A, LRRC1, MYO1D, ACTA2, EAF2,
CXADR, ELL2, SNRPB, MRPL18, CD34, TNFSF10, ATG3, RHOB, EZR, MICA, SH3BP4, EGR3, CHAC1, ADA, FKBP4, CREM, SCEL, ZFP36, YBX3, HSPB1, TAC1, LPXN, MYO1B, MCL1, CST1,
HOXB6, CD1E, HMOX1, SINHCAF, TNFRSF12A, ABCG1, NR4A2, CD48, CTNNA1, P2RX4, RBM47, SEC61B, STK17A, MYO6, MEIS1, DKK1, CHMP5, PSMD3, BCL2A1, ENPP4, MVP, GRWD1, TEX10, MDK, RCAN1,
DEPP1, REL, TCIM, H2AC6, PELI1, MBL2, GK3, MS4A12, CMAHP, GUCA2B, IL15, EPYC, CSRP2, RGS10, DNAJB9, PGAP3, PROM1, NFIL3, ARHGEF3, SELL, SV2C, GSDMB, CYB5R4, NSFL1C, LIAS

Set: DYRK2
dual-specificity tyrosine-(Y)-phosphorylation regulated kinase 2. DYRK2 belongs to a family of protein kinases whose members are presumed to be involved in cellular growth and/or development. The family is defined by structural similarity of their kinase domains and their capability to autophosphorylate on tyrosine residues. DYRK2 has demonstrated tyrosine autophosphorylation and catalyzed phosphorylation of histones H3 and H2B in vitro. Two isoforms of DYRK2 have been isolated. The predominant isoform, isoform 1, lacks a 5' terminal insert. [provided by RefSeq, Jul 2008] (NCBI Entrez Gene Database, 8445)
Link: https://ncbi.nlm.nih.gov/gene/8445
